Organism: Homo sapiens
Source: Enrichr library LINCS L1000 Chem Pert
Set type: genes differentially expressed after treatment with a drug or compound
Resource: https://clue.io/

Up-regulated or higher (53):
ZNRF4, AGAP2, ITGB5, DIDO1, P2RY2, CEMIP2, OPLAH, MFSD1, ANO10, ASRGL1, CXCR3, PRR14L, API5, CYLD, FRMPD1, COG7, KRIT1, ARSD, ABR, CLEC1B, CIRBP, NOP16, DOCK6, H4C4, LDAH,
BCL6, PTGES, AHCYL2, INPP1, WASHC4, NOTCH1, DLEC1, EPB41L1, ALDH9A1, CCHCR1, PIN1, ESR1, CELF3, FNBP1, ATF4, CFLAR, GPRASP3, ALDOA, MRPS16, CD207, REEP5, LPCAT4, BZW1, CDC45, MELK,
TICAM1, RAI14, VAMP1

Down-regulated or lower (39):
- AKIRIN2-AS1
- AKR1A1 (aldo-keto reductase family 1 member A1)
- ANKRD27 (ankyrin repeat domain 27)
- AQP1 (aquaporin 1 (Colton blood group))
- ASB1 (ankyrin repeat and SOCS box containing 1)
- ASGR2 (asialoglycoprotein receptor 2)
- ATP5MJ (ATP synthase membrane subunit j)
- ATP6V1E1 (ATPase H+ transporting V1 subunit E1)
- BAD (BCL2 associated agonist of cell death)
- BCAR3 (BCAR3 adaptor protein, NSP family member)
- BTN3A1 (butyrophilin subfamily 3 member A1)
- CD47 (CD47 molecule)
- CD84 (CD84 molecule)
- CDKL5 (cyclin dependent kinase like 5)
- CEP104 (centrosomal protein 104)
- CLIP1 (CAP-Gly domain containing linker protein 1)
- COL5A1 (collagen type V alpha 1 chain)
- CYP3A7 (cytochrome P450 family 3 subfamily A member 7)
- DAXX (death domain associated protein)
- EPS8L1 (EPS8 signaling adaptor L1)
- GPD2 (glycerol-3-phosphate dehydrogenase 2)
- HROB (homologous recombination factor with OB-fold)
- IFT81 (intraflagellar transport 81)
- KAZN (kazrin, periplakin interacting protein)
- KCNJ5 (potassium inwardly rectifying channel subfamily J member 5)
- KCNMA1 (potassium calcium-activated channel subfamily M alpha 1)
- MPZL1 (myelin protein zero like 1)
- MYL9 (myosin light chain 9)
- NENF (neudesin neurotrophic factor)
- NOTCH2NLA (notch 2 N-terminal like A)
- NPRL3 (NPR3 like, GATOR1 complex subunit)
- OXCT1 (3-oxoacid CoA-transferase 1)
- PRUNE1 (prune exopolyphosphatase 1)
- PSME2 (proteasome activator subunit 2)
- RENBP (renin binding protein)
- RPN1 (ribophorin I)
- STUM (stum, mechanosensory transduction mediator homolog)
- TBC1D1 (TBC1 domain family member 1)
- TFDP1 (transcription factor Dp-1)

Set: CPC006 SW620 6H-gemcitabine-0.08
